Organism: Homo sapiens
Source: Harmonizome dataset LINCS L1000 CMAP Chemical Perturbation Consensus Signatures
Set type: small molecule perturbation
Association: gene-small molecule associations by differential expression of gene following small molecule perturbation
Measurement: gene expression by L1000 assay

Increased expression (197):
DESI1, COL4A1, IQGAP1, FBXW11, TNFAIP1, SERBP1, COL4A2, EIF4H, FOXN1, TNFRSF12A, TSPAN32, RABEP1, PEA15, TPX2, WDR82, BCLAF1, ZFAND5, GRIA2, OLFML2A, PLEK2, RHOA, CTNNAL1, NTN1, PTBP1, PIEZO1,
SOX9, FOXE1, DDX31, MGAM, SPTLC2, EEF2, TFE3, ZBED4, ENTR1, RELA, MYH9, ARMC6, RRN3, FKRP, ZEB1, LRRC59, PDS5A, ANXA6, FXYD6, CTNNA1, WIZ, MBD3, MBTPS1, HMGA2, HIGD2A,
URB2, PRRC2B, GSPT1, RPS6KA4, CCDC88C, CNBP, PARVA, IMMT, RASA1, FLNA, PTPN11, ARF1, HTR1D, PCBP1, MSN, PAM, TADA3, GABBR2, KPNA4, HDGF, MED22, COTL1, PITX1, B3GALT1, PODXL,
POGK, NKX2-1, LMNB2, KANK1, EDF1, HSPA9, CAPG, GTPBP4, P2RY2, ARCN1, DDX3X, TEX15, KIAA1549L, SYNCRIP, ASH1L, CAPN15, CLUH, CNR1, CPAP, DHX30, CLIC3, DHX32, KCNQ3, CYP2A6, WDR1,
HNRNPUL2, KLHL4, NPAP1, UFC1, AKT2, WDR46, APC, SPDL1, MTOR, SLC6A9, FAM168B, SLC25A15, SNRNP200, FCHSD2, NOP16, NIPBL, AFF4, STAT1, TATDN2, TPI1, CAMSAP1, ANP32E, TRIP11, HNRNPU, FUS,
PGF, PLS3, CDA, GLI3, PEX19, LSM14A, BYSL, CLTB, FUBP3, MTMR12, TGFB2, SENP6, CDV3, TRAPPC10, ABCC6, MAGEA4, MED17, FTSJ1, WDR74, ZFR, WAC, UBAP2L, GCLM, AP1M2, UBA5,
CASR, PARP8, HNRNPC, RPIA, NOC2L, ROCK2, KLHDC8A, GNB2, LLGL1, RANBP2, MCHR1, SLC15A3, VIM, IFRD2, TACR3, TEF, GTF3C4, ACSM5, EPHB1, SPRR3, ERCC6L, SLC7A5, RASA3, PTPN12, CD27,
OGDH, FAF2, SLC25A6, ABCF2, LPO, R3HDM1, RPL8, ZXDB, VAC14, TBKBP1, OR6A2, PER3, ZFAND3, PBX3, MAPKAP1, CD33, OSBP2, PPM1F, GAS6, CBFB, MIR600HG, NUP98

Decreased expression (207):
HOXC6, RBMX2, PPIC, NUP93, MFSD11, HOXC4, DECR1, LDB1, PCSK5, WDTC1, NFYC, FGF13, LPAR1, CYFIP2, RAB8B, MT1M, RWDD2B, PTGS2, LACTB2, DPEP3, LIMK2, SLC24A1, LYRM9, CFAP69, MAP9,
ADGRG2, PLPPR4, RYBP, UNC13A, H2AC25, DDIT3, NDUFC1, FAM186A, CLN8, TMEM14A, CFH, RARRES1, IGF1, NSG1, HSD17B11, SLC35E3, ABHD18, FAM174B, LSM6, RSRC1, TSNAX, ATP6V0B, FRK, DYNC2LI1, VSIG10,
RNF13, ZBTB44, ZNF3, EYA1, SMARCD2, ST20, RLN1, BCL2A1, CBY1, HADHA, BBS4, DCUN1D1, LSAMP, GTPBP8, UTY, FDFT1, KLHL28, SPINT1, CIRBP, IDS, SPON2, FKBP1B, FGL1, IFT52, KCNK1,
FRG1, NUDT6, LCMT1, PLSCR1, LAGE3, TRIT1, RLN2, SSH3, GPR137B, RRAGC, TJP3, WSB1, PKLR, TMEM212, RNFT2, FAABTP, CTSF, TMEM131L, DAPP1, CLGN, SVEP1, LRRC40, C1D, ZC2HC1A, RAE1,
POLR2H, HMGCL, NFAT5, MT1F, LRRC37A3, STAMBP, PECR, ATXN3, IL16, SMIM14, ANXA9, TM2D3, ARL6IP5, CBR3, PIK3R3, ALDOC, FGA, IRAK4, ELP4, RAB40B, IL1R1, SEZ6L2, FBXW4P1, HOXC5, WASL,
MAGEH1, FKBP14, FLCN, GLB1, GMFG, BLVRA, CPA2, HSD17B7, GUCY1A1, FBXW12, ANKZF1, ENPP1, YIPF6, USP9Y, EFHC1, DIP2A, PGRMC1, TAOK1, GAS1, ZNHIT3, EBLN2, KIAA0319L, CASP4, NBR2, DNPEP,
ICA1, ABCA5, ABI3BP, C1orf174, COQ10B, PARD6A, C1orf50, STRADA, GSTA4, STON1, ATP5PO, DCAF11, PIP4K2C, L2HGDH, RBX1, RASSF9, SKIC8, MMP19, MEAF6, OGDHL, IL7, CLEC11A, SMARCD3, PPCS, REG1B,
IL37, TANK, BCAS1, P2RX1, OSBPL2, RNF170, DDX3Y, NPY5R, MDM2, EFCAB11, PDGFRL, EPCAM, MRFAP1L1, RIMS3, PLCB1, ELF5, CYB5R1, PIK3C2B, TMEM184C, MYRF, DPYSL4, PCMT1, HSPBAP1, FGG, SRD5A3,
MT1E, ASIC2, C1GALT1C1, GTF2E1, TMT1A, ANXA13, ZBTB20

Gene list: BRD-K35451051
